Organism: Homo sapiens
Source: Harmonizome dataset Tahoe Therapeutics Tahoe 100M Perturbation Atlas
Set type: drug perturbation
Association: gene-drug perturbation associations by differential expression of gene following drug perturbation
Measurement: gene expression by RNA-seq

Increased expression (100):
- AKAP12 (A-kinase anchoring protein 12)
- ITGA2 (integrin subunit alpha 2)
- DSPP (dentin sialophosphoprotein)
- ERRFI1 (ERBB receptor feedback inhibitor 1)
- PLCB1 (phospholipase C beta 1)
- RPS12 (ribosomal protein S12)
- FAM107B (family with sequence similarity 107 member B)
- HSP90AB1 (heat shock protein 90 alpha family class B member 1)
- APLP2 (amyloid beta precursor like protein 2)
- SVIL (supervillin)
- NDRG1 (N-myc downstream regulated 1)
- HIVEP2 (HIVEP zinc finger 2)
- SPTBN1 (spectrin beta, non-erythrocytic 1)
- ASPH (aspartate beta-hydroxylase)
- GBE1 (1,4-alpha-glucan branching enzyme 1)
- RPS3 (ribosomal protein S3)
- PLOD2 (procollagen-lysine,2-oxoglutarate 5-dioxygenase 2)
- ANKRD1 (ankyrin repeat domain 1)
- RPL37A (ribosomal protein L37a)
- EIF3A (eukaryotic translation initiation factor 3 subunit A)
- RPL26 (ribosomal protein L26)
- RPS8 (ribosomal protein S8)
- TF (transferrin)
- SAMD4A (sterile alpha motif domain containing 4A)
- RPS6 (ribosomal protein S6)
- DCBLD2 (discoidin, CUB and LCCL domain containing 2)
- NPM1 (nucleophosmin 1)
- NAP1L1 (nucleosome assembly protein 1 like 1)
- RPL11 (ribosomal protein L11)
- RACK1 (receptor for activated C kinase 1)
- MYH9 (myosin heavy chain 9)
- RPS2 (ribosomal protein S2)
- LDHA (lactate dehydrogenase A)
- MT2A (metallothionein 2A)
- BNIP3 (BCL2 interacting protein 3)
- FOXP1 (forkhead box P1)
- TMF1 (TATA element modulatory factor 1)
- GOLGA4 (golgin A4)
- PDLIM5 (PDZ and LIM domain 5)
- GRB10 (growth factor receptor bound protein 10)
- NFE2L1 (NFE2 like bZIP transcription factor 1)
- SFTPA2 (surfactant protein A2)
- SLC2A3 (solute carrier family 2 member 3)
- PPP3CA (protein phosphatase 3 catalytic subunit alpha)
- VMP1 (vacuole membrane protein 1)
- KYNU (kynureninase)
- CTSB (cathepsin B)
- VEGFA (vascular endothelial growth factor A)
- CRY1 (cryptochrome circadian regulator 1)
- BRD2 (bromodomain containing 2)
- MACF1 (microtubule actin crosslinking factor 1)
- DST (dystonin)
- ENO1 (enolase 1)
- BNIP3L (BCL2 interacting protein 3 like)
- RPS17 (ribosomal protein S17)
- TNS1 (tensin 1)
- TIMP1 (TIMP metallopeptidase inhibitor 1)
- HNRNPA2B1 (heterogeneous nuclear ribonucleoprotein A2/B1)
- CRIM1 (cysteine rich transmembrane BMP regulator 1)
- ERN1 (endoplasmic reticulum to nucleus signaling 1)
- GOLGB1 (golgin B1)
- PPP1R15A (protein phosphatase 1 regulatory subunit 15A)
- RPL37 (ribosomal protein L37)
- AMBP (alpha-1-microglobulin/bikunin precursor)
- SYNE1 (spectrin repeat containing nuclear envelope protein 1)
- JAK1 (Janus kinase 1)
- ATP2B1 (ATPase plasma membrane Ca2+ transporting 1)
- NR3C1 (nuclear receptor subfamily 3 group C member 1)
- UACA (uveal autoantigen with coiled-coil domains and ankyrin repeats)
- RPL9 (ribosomal protein L9)
- BCAR3 (BCAR3 adaptor protein, NSP family member)
- HADHA (hydroxyacyl-CoA dehydrogenase trifunctional multienzyme complex subunit alpha)
- CD55 (CD55 molecule (Cromer blood group))
- DUSP6 (dual specificity phosphatase 6)
- TCIM (transcriptional and immune response regulator)
- BRD4 (bromodomain containing 4)
- TGFBR2 (transforming growth factor beta receptor 2)
- B2M (beta-2-microglobulin)
- OPTN (optineurin)
- RPL14 (ribosomal protein L14)
- SERINC1 (serine incorporator 1)
- HSPA8 (heat shock protein family A (Hsp70) member 8)
- ACTG1 (actin gamma 1)
- ACSL5 (acyl-CoA synthetase long chain family member 5)
- KLF6 (KLF transcription factor 6)
- RAB3B (RAB3B, member RAS oncogene family)
- EIF4A2 (eukaryotic translation initiation factor 4A2)
- SET (SET nuclear proto-oncogene)
- EEF1G (eukaryotic translation elongation factor 1 gamma)
- STK17A (serine/threonine kinase 17a)
- SPATS2L (spermatogenesis associated serine rich 2 like)
- ITGB1 (integrin subunit beta 1)
- EIF2AK1 (eukaryotic translation initiation factor 2 alpha kinase 1)
- RSL1D1 (ribosomal L1 domain containing 1)
- MTSS1 (MTSS I-BAR domain containing 1)
- ZFP36L1 (ZFP36 like 1 zinc finger CCCH-type)
- FAT1 (FAT atypical cadherin 1)
- ITGA6 (integrin subunit alpha 6)
- EIF1 (eukaryotic translation initiation factor 1)
- CALM2 (calmodulin 2)

Decreased expression (100):
- IGF2 (insulin like growth factor 2)
- APOB (apolipoprotein B)
- SERPINE1 (serpin family E member 1)
- FNDC3B (fibronectin type III domain containing 3B)
- APOA2 (apolipoprotein A2)
- SERPINA1 (serpin family A member 1)
- LRMDA (leucine rich melanocyte differentiation associated)
- EML4 (EMAP like 4)
- MAML2 (mastermind like transcriptional coactivator 2)
- ACSL4 (acyl-CoA synthetase long chain family member 4)
- ROBO1 (roundabout guidance receptor 1)
- TMEM123 (transmembrane protein 123)
- NPAS2 (neuronal PAS domain protein 2)
- GPC6 (glypican 6)
- RNF213 (ring finger protein 213)
- EHBP1 (EH domain binding protein 1)
- RERE (arginine-glutamic acid dipeptide repeats)
- VPS54 (VPS54 subunit of GARP complex)
- SESTD1 (SEC14 and spectrin domain containing 1)
- SOX5 (SRY-box transcription factor 5)
- SERPINA3 (serpin family A member 3)
- LYZ (lysozyme)
- ELL2 (elongation factor for RNA polymerase II 2)
- A2M (alpha-2-macroglobulin)
- PABPC1 (poly(A) binding protein cytoplasmic 1)
- GPC3 (glypican 3)
- RPLP1 (ribosomal protein lateral stalk subunit P1)
- GMDS (GDP-mannose 4,6-dehydratase)
- MSI2 (musashi RNA binding protein 2)
- STAU1 (staufen double-stranded RNA binding protein 1)
- GNAS (GNAS complex locus)
- IGF1R (insulin like growth factor 1 receptor)
- TPT1 (tumor protein, translationally-controlled 1)
- APOE (apolipoprotein E)
- SLC6A14 (solute carrier family 6 member 14)
- BMPR2 (bone morphogenetic protein receptor type 2)
- C3 (complement C3)
- SOD2 (superoxide dismutase 2)
- ZMYND8 (zinc finger MYND-type containing 8)
- NHSL1 (NHS like 1)
- FARP1 (FERM, ARH/RhoGEF and pleckstrin domain protein 1)
- CP (ceruloplasmin)
- TRIM26 (tripartite motif containing 26)
- ZFAND3 (zinc finger AN1-type containing 3)
- UBE2D2 (ubiquitin conjugating enzyme E2 D2)
- RPS6KA3 (ribosomal protein S6 kinase A3)
- TBL1XR1 (TBL1X/Y related 1)
- TM4SF1 (transmembrane 4 L six family member 1)
- CAMK2N1 (calcium/calmodulin dependent protein kinase II inhibitor 1)
- PTBP3 (polypyrimidine tract binding protein 3)
- DNAH17 (dynein axonemal heavy chain 17)
- SNTB1 (syntrophin beta 1)
- OSMR (oncostatin M receptor)
- PARD3 (par-3 family cell polarity regulator)
- PTPN12 (protein tyrosine phosphatase non-receptor type 12)
- PPP2R5E (protein phosphatase 2 regulatory subunit B'epsilon)
- FN1 (fibronectin 1)
- STAT1 (signal transducer and activator of transcription 1)
- GNB1 (G protein subunit beta 1)
- MAP4K4 (mitogen-activated protein kinase kinase kinase kinase 4)
- TFPI (tissue factor pathway inhibitor)
- ZFHX3 (zinc finger homeobox 3)
- CDH2 (cadherin 2)
- ABCA1 (ATP binding cassette subfamily A member 1)
- COL27A1 (collagen type XXVII alpha 1 chain)
- RAPGEF5 (Rap guanine nucleotide exchange factor 5)
- RPS24 (ribosomal protein S24)
- PLA2G2A (phospholipase A2 group IIA)
- STRN3 (striatin 3)
- PEG3 (paternally expressed 3)
- ERO1A (endoplasmic reticulum oxidoreductase 1 alpha)
- CNKSR3 (CNKSR family member 3)
- ITGA1 (integrin subunit alpha 1)
- GLG1 (golgi glycoprotein 1)
- FCHSD2 (FCH and double SH3 domains 2)
- ITGAV (integrin subunit alpha V)
- PTPRM (protein tyrosine phosphatase receptor type M)
- RBM39 (RNA binding motif protein 39)
- MAP4K3 (mitogen-activated protein kinase kinase kinase kinase 3)
- BIRC6 (baculoviral IAP repeat containing 6)
- ARHGAP12 (Rho GTPase activating protein 12)
- FAM135A (family with sequence similarity 135 member A)
- NPR2 (natriuretic peptide receptor 2)
- NFIA (nuclear factor I A)
- CDKAL1 (CDKAL1 threonylcarbamoyladenosine tRNA methylthiotransferase)
- MBNL3 (muscleblind like splicing regulator 3)
- MAN1A1 (mannosidase alpha class 1A member 1)
- DOCK4 (dedicator of cytokinesis 4)
- MATN3 (matrilin 3)
- PDIA3 (protein disulfide isomerase family A member 3)
- FBF1 (Fas binding factor 1)
- PTK2 (protein tyrosine kinase 2)
- ITIH2 (inter-alpha-trypsin inhibitor heavy chain 2)
- PTPRG (protein tyrosine phosphatase receptor type G)
- TCF12 (transcription factor 12)
- PTCHD4 (patched domain containing 4)
- NCOA7 (nuclear receptor coactivator 7)
- SLC38A2 (solute carrier family 38 member 2)
- WDFY2 (WD repeat and FYVE domain containing 2)
- ZNF207 (zinc finger protein 207)

Gene set: Goserelin (acetate)_HepG2/C3A
Goserelin (acetate) perturbation in HepG2/C3A cell line (Tahoe Therapeutics)
